CRCGN014_HEPG2_24H:M19
Homo sapiens, Harmonizome dataset Carcinogenome Chemical Perturbation Carcinogenicity Signatures

benzyl-alcohol 39.6 um perturbation at 24 h in HEPG2 (Carcinogenome)

Set type: small molecule perturbation
Association: gene-small molecule perturbation associations by differential expression of gene following small molecule perturbation
Measurement: gene expression by L1000 assay

Increased expression (17):
- GSTZ1 (glutathione S-transferase zeta 1)
- MYLK (myosin light chain kinase)
- NUDT9 (nudix hydrolase 9)
- CXCL2 (C-X-C motif chemokine ligand 2)
- P4HTM (prolyl 4-hydroxylase, transmembrane)
- LCN2 (lipocalin 2)
- CRTAP (cartilage associated protein)
- MINDY1 (MINDY lysine 48 deubiquitinase 1)
- BPHL (biphenyl hydrolase like)
- CCDC85B (coiled-coil domain containing 85B)
- TREM1 (triggering receptor expressed on myeloid cells 1)
- CTSL (cathepsin L)
- ABCC5 (ATP binding cassette subfamily C member 5)
- CIAO3 (cytosolic iron-sulfur assembly component 3)
- CZIB (CXXC motif containing zinc binding protein)
- GFOD1 (Gfo/Idh/MocA-like oxidoreductase domain containing 1)
- HSPB1 (heat shock protein family B (small) member 1)

Decreased expression (26):
- PPP2R5E (protein phosphatase 2 regulatory subunit B'epsilon)
- ADI1 (acireductone dioxygenase 1)
- SMNDC1 (survival motor neuron domain containing 1)
- KDM3A (lysine demethylase 3A)
- HMG20B (high mobility group 20B)
- FASTKD5 (FASTK mitochondrial RNA regulator 5)
- LOC124907782 (dual specificity protein phosphatase 22)
- ANKRD10 (ankyrin repeat domain 10)
- MAGEA4 (MAGE family member A4)
- HERPUD1 (homocysteine inducible ER protein with ubiquitin like domain 1)
- GNAS (GNAS complex locus)
- GDF15 (growth differentiation factor 15)
- MTFR1 (mitochondrial fission regulator 1)
- PCNA (proliferating cell nuclear antigen)
- IARS2 (isoleucyl-tRNA synthetase 2, mitochondrial)
- FOS (Fos proto-oncogene, AP-1 transcription factor subunit)
- NISCH (nischarin)
- PDHX (pyruvate dehydrogenase complex component X)
- PLK1 (polo like kinase 1)
- CPSF4 (cleavage and polyadenylation specific factor 4)
- SEMG2 (semenogelin 2)
- SLC7A5 (solute carrier family 7 member 5)
- MAPK13 (mitogen-activated protein kinase 13)
- GAGE1 (G antigen 1)
- LDHD (lactate dehydrogenase D)
- LAP3 (leucine aminopeptidase 3)
